BRD-K59709341
Homo sapiens, Harmonizome dataset LINCS L1000 CMAP Chemical Perturbation Consensus Signatures

Set type: small molecule perturbation
Association: gene-small molecule associations by differential expression of gene following small molecule perturbation
Measurement: gene expression by L1000 assay

Increased expression (200):
ARHGAP1, LRRK1, SMARCAL1, SLC39A8, C3, PAAF1, KAT7, ADAMTSL3, VAV3, LAMA3, TENM4, TGM2, P2RX4, WFDC2, SLC12A8, FLOT1, MYOF, LXN, PLCB4, CDH6, LRRC32, MMP7, VWA8, RNLS, CD53,
MSRB2, TM9SF4, SERPINB1, ZEB2, TRIO, RBM15B, MAN2B2, DMAC2, UCP2, BBS1, PDGFRB, CCN3, EXOC2, FOLR1, GUCY1A2, DPH2, MBOAT2, TESMIN, SLCO2A1, DNAJC13, HOXB2, IL15RA, CYTIP, VIM, BPIFA1,
KCNJ15, LY75, ORAI3, CYBB, ANO10, ERAP1, HEG1, KRT18, MEFV, SMAGP, PPL, BICC1, MTHFD1, PSG7, LAMC1, SLC28A1, INTS9, NFKB1, PTGER2, FTSJ1, CRIM1, TBX6, ARL2, AXL, ACOX3,
PIP4K2A, ZC3H4, KCNJ2, ITGA4, ST6GAL1, ECPAS, PAX8, MSH2, TNIP2, TCTN2, ALG8, CD207, CSTPP1, ERAP2, PGM1, H6PD, OR7C1, DOCK2, CEACAM5, SFTPB, SPATS2L, STAC, EHD2, HOXB5, PFKP,
HDAC6, RBPMS, NSD2, TOR4A, WIPF1, PFKM, IGF1R, CELF2, RPAP1, CA12, OR52A1, TBC1D2, CFAP70, SPAG4, SCARF1, IRAK3, ME3, SLAMF8, SEPTIN11, RHOBTB1, JCAD, KRT6A, MAP2K5, MAPK13, TINAGL1,
CLIP1, CAPN2, BIN1, JCHAIN, FBXW10B, CTBP1, TTC27, FBL, PGLYRP4, CDHR1, PGGHG, ATP10A, CAVIN2, PGAP4, TNS3, CH25H, GVINP1, TNFRSF14, POU2AF1, MYL5, DTX4, CPQ, TRH, SLC6A6, NME5,
P2RY6, ACTB, LTBP2, SPINT1, FCAR, GBP1, SLAMF7, CD47, SSH3, AP1M2, CHST2, ARHGAP15, NLRX1, ADAM19, VGLL3, SMC3, EGFL6, MAP4, RARRES2, AHNAK2, RALBP1, ADD1, SORD, APOL1, MEIS1,
TNF, PDE6B, CYBA, KRT7, CFAP74, RAB38, BANK1, PKP4, RCAN2, DPAGT1, MYBBP1A, PLPP2, PAOX, WFDC1, PZP, PABPC1, BDH1, DRAM1, TGFB1I1, SETBP1, TMLHE, HPSE2, RASGRP1, ATXN8OS, DHRS12

Decreased expression (155):
PEPD, CEBPA, PAX3, EXO1, POLR2D, FKBP14, ABCG5, SPC25, EIF4A1, SNX11, LANCL2, OSBPL8, INTS15, TBC1D15, ROPN1B, BRINP3, CEBPG, CENPBD2P, FAABTP, HUS1, TLX3, GNMT, IL1R2, NKX3-2, CMC2,
TMSB15A, GPC5, UTP6, NXPH4, ARL6IP1, CENPA, ASGR2, RIBC2, CENPM, IRX4, NUP58, CGGBP1, PCDH9, ATAD5, MTTP, ATXN7L3B, DPF1, DUSP21, DEFB126, TRIM15, GFRA2, OSBPL2, CITED1, CRYBB2P1, MLNR,
TAX1BP1, ASIP, PTPRH, CTAGE11P, DUSP9, H4C7, RAD51AP1, PIP5K1A, TIGAR, ST13, ORC6, SKA1, RWDD2A, ATXN7L1, TENM1, GPR173, TRAIP, MRPL35, SS18L1, PHEX, MIS12, GALR2, NAP1L2, CHCHD2, ILKAP,
KIF22, ATP6V0B, RANBP6, CCK, OR2J2, GRAMD1B, GPD1, GUK1, LEMD3, OAZ2, MAD2L1BP, KCNK2, CENPQ, CDC25C, PIK3R3, FBXO5, CENPN, CEP97, ELOVL4, CYP4F2, RLBP1, AKIRIN1, SMOX, AGXT, KLHL7,
GCKR, CBX8, CDK5, CNTN1, FOXB1, DNMT3L, RPS9, INSM1, EIF5A2, NCAPH2, NAGK, CD4, AGGF1, CUX2, GPR19, CAB39, PITPNB, LMBR1L, ACOT7, CIRBP, NRBF2, ODC1, DBF4, DRG1, CCDC177,
RAD54L2, KLHL11, PPP2R5B, CWH43, REG1B, RNF7, NRN1, POU3F1, SLC31A1, N4BP2L2, CA10, GPATCH1, PCSK1N, TM4SF5, NDUFA9, ZBTB48, ETF1, SLC33A1, CRYAA, WASL, CDON, BZW2, H4C1, PPP1R1A, CDC6,
GTSE1, ALDOB, HAGH, ASB4, RAP2C
